# CPC012 HCC515 6H-BRD-K32896438-10.0

Organism: Homo sapiens
Source: Enrichr library LINCS L1000 Chem Pert
Set type: genes differentially expressed after treatment with a drug or compound
Resource: https://clue.io/

Up-regulated or higher (81):
AAK1, ADD3, AKAP8L, ARID4B, ATP2A3, ATP2B2, ATP2C1, AURKA, BSPRY, C5, CCL17, CDK17, CFAP68, CORO1A, CPNE6, CYP3A43, DICER1, DNTTIP2, DTNA, EDA2R, EIF4B, ERBIN, FAM149B1, FAM234B, FNBP1,
HAVCR1, HNRNPH2, HSP90B1, HSPH1, IGHM, KATNA1, KDM4B, KLHL9, L1CAM, LOX, MMP1, MTCL1, NPEPL1, NQO2, NREP, PDK3, PHGDH, PKLR, PLSCR2, PLXNA1, PPP1R14B, PRX, PWP1, RAB3GAP1, REEP4,
RFPL2, RFX1, RGS5, RIMS2, RPA1, RPL18, RRAGA, RREB1, SERPINB13, SIKE1, SLC22A1, SLC29A1, SLC30A10, SLC3A2, SOD2, SOX11, SPINK2, SPPL2B, SQLE, SRC, SSTR3, STX1A, TBC1D1, TLE4, TRPV6,
VPS26C, ZNF329, ZNF443, ZNF586, ZSCAN18, ZSWIM1

Down-regulated or lower (29):
- ANXA11 (annexin A11)
- DUSP3 (dual specificity phosphatase 3)
- DRD1 (dopamine receptor D1)
- OCM2 (oncomodulin 2)
- COMT (catechol-O-methyltransferase)
- AKR1C1 (aldo-keto reductase family 1 member C1)
- CASKIN2 (CASK interacting protein 2)
- DYRK1B (dual specificity tyrosine phosphorylation regulated kinase 1B)
- CNOT6 (CCR4-NOT transcription complex subunit 6)
- PSMG1 (proteasome assembly chaperone 1)
- DNAL4 (dynein axonemal light chain 4)
- GDPD5 (glycerophosphodiester phosphodiesterase domain containing 5)
- BDH2 (3-hydroxybutyrate dehydrogenase 2)
- ADGRE5 (adhesion G protein-coupled receptor E5)
- CD8B (CD8 subunit beta)
- ASGR2 (asialoglycoprotein receptor 2)
- B4GALT1 (beta-1,4-galactosyltransferase 1)
- CCL22 (C-C motif chemokine ligand 22)
- DOCK9 (dedicator of cytokinesis 9)
- EAF2 (ELL associated factor 2)
- LOC1720
- CAPN1 (calpain 1)
- EGOT (eosinophil granule ontogeny transcript)
- TMPO (thymopoietin)
- BCKDHB (branched chain keto acid dehydrogenase E1 subunit beta)
- AP3S2 (adaptor related protein complex 3 subunit sigma 2)
- BBS4 (Bardet-Biedl syndrome 4)
- BCLAF1 (BCL2 associated transcription factor 1)
- C2orf72 (chromosome 2 open reading frame 72)
